Lipoic acid_SW 1088
Homo sapiens, Harmonizome dataset Tahoe Therapeutics Tahoe 100M Perturbation Atlas

Lipoic acid perturbation in SW 1088 cell line (Tahoe Therapeutics)

Set type: drug perturbation
Association: gene-drug perturbation associations by differential expression of gene following drug perturbation
Measurement: gene expression by RNA-seq

Increased expression (100):
IGFBP3 COL6A3 FN1 CDH13 EGFR TRIO TTC3 COL5A1 ZCCHC7 AGAP1 LOX CXCL8 HYCC1 AKAP9 KYNU PLOD2 FTH1 TNS3 ABL2 IL6 ERRFI1 INTS6 VEGFC FAM13A TIMP3
SEMA5A NR3C1 EXOC4 HMGA2 ATXN1 GFPT1 GOLGB1 PRELID2 SND1 MAP1B SEPTIN9 ZBTB20 SEL1L CANX ROBO1 GBE1 CALD1 NRXN3 CADM1 B4GALT1 PTPRM SAMD4A ITGA2 SPTBN1 FNDC3B
MAP4K4 DNAH11 EHBP1 DYNC1H1 CD55 COL7A1 NABP1 CRYBG3 COPA HDAC9 IMMP2L STK10 COG6 FER PDGFC RAI14 CDK13 ASAP1 AHNAK MSN PHLDA1 DCLK2 ZSWIM6 NAV3 STC2
FNIP1 NAV1 LOXL2 TLK1 ABLIM3 ARHGEF10 ANO6 MACF1 HIPK2 ZMIZ1 BRIP1 LMAN1 IQGAP1 MMAB DST GLS2 DNAJB6 PDLIM5 NRP1 C1D CCDC14 APLP2 HIVEP2 DHRSX CDH11

Decreased expression (100):
GAPDH MT2A B2M PTMA HLA-B TMSB10 LGALS1 VIM ZC3HAV1 SPARC TPT1 IGFBP7 H3-3B SERPINE1 ELL2 ZNF292 NAMPT RPL11 RPL26 FTL ARL6IP1 KHDRBS1 HLA-C P4HA1 CALM2
TFG ANLN NUCKS1 MT1X TMEM158 RPL37 S100A10 GNAS RPL15 HSPA5 RPL19 WSB1 TOP2A MTPN PGK1 ARRDC3 LOC112694756 MATR3 ITGB1 HIF1A COL1A1 ADM RPL34 TFPI GOLGA4
CXCL3 SETD5 DDIT4 CAVIN1 SUB1 WDR45B RPS23 RPL23 TMSB4X COL1A2 CHCHD2 UGCG TPM4 RPL37A RPLP2 LUC7L3 HNRNPD MKI67 GPCPD1 VEZT RPS8 RPL35A PRKDC CAV1 PAFAH1B1
UBE2H PDE10A RACK1 PRRC2C OGA RPL32 HNRNPU SCD RALA PKM ERO1A RNF24 PPME1 SEC63 SUCO PTN EGR1 MAPK8 STAT3 HNRNPA2B1 RPS24 RPL12 HMGB2 EIF1 RAI1
